# Levofloxacin-739 mg/kg in Water-Rat-Kidney-5d

Organism: Rattus norvegicus
Source: Enrichr library DrugMatrix
Set type: genes differentially expressed in rat or human cells and tissues after a compound
Resource: https://ntp.niehs.nih.gov/drugmatrix/

Up-regulated or higher (415):
Klf9, Hopx, Mrps18b, Dmgdh, Slc3a1, Atp6ap2, Gpx3, Smagp, Cryz, Cux1-ps1, Vdac2, Cd63, Rheb, Sdhd, HIAT1, Cxcl16, LOC103690178, Dusp7, Sec31a, Smad4, Sccpdh, Ctsf, Acaa2, Cpq, Higd2a,
Pgrmc1, Hcfc1r1, Gclc, Cstb, Slc38a3, Ldha, Iah1, Fmo1, Hspbap1, Tsc22d3, Akr1a1, Slc2a2, Canx, Atp5f1d, RT1-Da, Acox1, Nat8f3, Chmp5, Samd4b, Rbp1, Eif4g2, Hprt1, Eif5, Hnrnpk, Ppfia4,
Pdxk, Slc25a33, Acat1, Taldo1, Minpp1, Tram1, Mat2b, Ubl3, Ninj1, Lypla2, Micos10, LOC120102456, Wbp2, Pnp, Atp5f1c, Tpt1, Pah, Sptbn1, Snx3, Dram2, Ppm1b, Gatm, Klk1b3, Aadat, Mmp11,
Trim28, Cotl1, Mpc1, Tns1, Sod2, Tsku, Ifngr1, Chpt1, Prpf4b, Gstp1, Tmlhe, RGD1564906, Ak4, Rin2, Ivns1abp, Mif, Kiaa1191, G3bp2, Lmcd1, Fkbp5, Gal, Slc31a1, Cox7a2l, Rnf181, Atp5f1a,
Calm3, Msrb1, Ctsc, Rpl23, Usp5, Vps29, Bcap31, Cs, Copb2, Slc25a45, Cxcl11, Cyb5b, Chrna1, Crem, Pttg1ip, Atp5mc3, Rtl8a, Sesn1, Macir, Ndufs7, Srsf11, Stradb, Ube2b, Rps3a, Bckdk,
Agxt2, Hmgn3, Slc30a9, Slc22a1, Zfand6, Hsf1, Slc25a3, Hibadh, Pkig, Slc7a9, Lrp2, Pnpla2, Rnps1, Smim14, Mcl1, Tbc1d14, Oxa1l, Nipsnap1, Dab2ip, Cltc, Apoe, Btbd1, Pbld1, Bzw1, Ndst1,
Plbd2, Resf1, Bsg, Tep1, Rab11a, Irak2, Ctbp1, Lamtor1, Atp1b1, Wls, Msh2, Litaf, Sdcbp, Pyroxd2, Rnf10, Prdx1, Etnk1, Slc49a4, Ccn2, Bag2, Scoc, Bkgd, Tomm22, Clk4, Degs1,
Fh, Rmnd5a, Cmbl, Hdac6, Rida, Phospho2, Plekhb2, Cldn3, Coa5, Anapc5, Ubqln1, Ezr, Ppp1cc, Tmem134, Cycs, Sumo3, Stmn1, Nedd4l, Zfp354a, Hadh, Echs1, Dstn, Ndel1, Ackr3, Auh,
Cyb5a, Sf3b2, Ccdc47, Stat3, Fads1, Arl8b, Golga7, Unc5a, C1qbp, H1f0, Spred2, Spsb1, C10h5orf15, Myh9, Dnaja2, Wdr83os, Slc66a2, Rbm39, Maf1, Pgam1, Gosr1, HIST1H4B, Rps8, Ndufa10l1, Pdcd6,
Atp5mc2, Selenof, Tmem183a, Cth, Csrp1, Uqcrc2, Sypl1, Nit2, Eif4a1, Psma1, Tff3, Gars1, Aldh6a1, Rab5if, Agrn, Rpl29, Lcn2, Pck1, C13h1orf115, Uso1, Psme4, Epb41l5, Me1, Dhtkd1, Pcbp1,
Gsta2, Ndufa3, Gadd45a, Cdo1, Psat1, Ccni, Spp1, St3gal6, Zfp638, Slc27a2, Ppcs, Mrfap1, Rab29, Rhoc, Cpeb4, Plpp5, Tubb4b, Ltbp4, Ndufb5, Ssr2, Hnrnpf, Npm1, Stard7, Rab11b, Cox15,
Cib1, Sec11a, C18h18orf32, Abhd17c, Dpp4, Mccc1, Gstt3, Rack1, Sdhb, Cdkn1a, Gclm, LOC690109, Per1, Nr0b2, Mtmr6, Selenop, Map2k1, Fhl1, Herpud1, Arf4, Tmem252, Pccb, Lyplal1, Anp32e, Cltrn,
Cnpy3, Acp5, Mdh1, Pmvk, Cela1, Chd1l, Apbb2, Mdh2, Dio1, Mrps12, Cfl1, Ccz1, Col4a1, Immt, Rps11, Rnasek, Ugdh, Rhoa, Tsen34, Cisd1, Rnf19a, Cd74, Itprid2, Cxcl10, Nnt,
Cmpk1, Plac8, Nherf1, Atad1, Odc1, Dcph1, Cdh1, Rnf5, Tpm4, Etf1, Tsc22d1, Acadm, Ywhah, Ahcy, Wdr1, Pgk1, Akap12, Copa, Pdk2, Phb2, Nit1, Comt, Idh3g, Lamp1, Galnt11,
Cox5a, Ndfip1, Rapgef5, Cldn7, Pycr2, Tnfrsf12a, Fblim1, Fbp1, Serp1, C1qc, Ethe1, Fermt2, Acta2, Acss2, Lrpap1, Ces1c, Tmem167b, Mapk6, Apcs, Mgp, Ephx2, Adi1, Epcam, Ddc, Depp1,
LOC685548, Eef1b2, Decr1, Slc37a4, Ppp2ca, Atf3, Skap2, Tmbim6, Srsf5, Tmed2, Rarres2, Vmp1, Pls3, Slc3a2, Ciapin1, Ppp1cb, Kdelr1, Gdi2, Clic4, Anpep, Ldhb, Mrpl17, Rab17, Atp5pb, Abhd14b,
Hif1a, Manba, Rraga, Bri3, Emc3, Ndrg1, Sub1, Snx5, Cox18, Sod1, Txndc15, Parp2, Ammecr1l, Tspan3, Tagln2

Down-regulated or lower (185):
Irf2bpl, Smad5, Rnls, Prelid1, Cpd, Cox7b, Hspe1, Hspa8, Ankrd13c, Pdia3, Nptxr, Nfib, Emc10, Psmd11, Ppp4r3a, Kank1, Csde1, Gc, Dapk1, Msl2, Gpr21, Dock8, Igfbp5, Atp5mf, Secisbp2l,
Mmp2, Nr2f2, Pklr, Fth1, Scn4a, Sertad2, Slc25a30, Nf1, Nlgn2, Popdc2, Txn1, Notch2, Akr7a3, Ddx6, Rassf5, Spp2, Baz1b, Lage3, Hip1, Mrps5, Slc6a18, Mpp1, Plpp3, Psmb3, Mgat3,
Mxd4, Sostdc1, Rps15, Mag, Arhgef18, Banf1, Alcam, Mrpl43, Ccdc126, Chst10, Coprs, Hmgn1, Atp2b1, Qki, Inhbe, Kmt5a, Hao2, Ybx1, Dnajc15, Xylb, Nsmaf, Chchd3, Acsm2, Sert1, Ctsl,
Psme1, Gchfr, Ip6k1, Vps51, G0s2, RGD1561181, Ndufb8, Rps6, Fos, Akr1b1, Uqcrh, Mrpl18, Ncoa1, Arid2, Krt7, Marcks, Lamtor2, Bckdhb, Add3, Rpp14, Capn15, Espn, Pecr, Sars1, Palm2akap2,
Baat, Papola, Kctd6, Id3, Jade1, Txnip, Ahdc1, Ndufv2, Slc7a12, Adora3, Lamp2, Rreb1, Cxxc5, Acadl, Mrpl45, Slc22a12, Cops4, Cdc42, Papss1, Acadvl, Lman1, Prph, Wdr18, Ghdc, Map3k12,
Camk2n1, Rpl32, Rpl6, Ccnt2, Mrpl16, Pts, Dusp2, Hand1, Nid2, Cideb, Klf4, Dgkg, Stmp1, Fbxw5, Defb1, Faap24, Rbis, Ndufb7, Ints13, Zmynd8, Pdpk1, Avpr2, Med1, Stt3b, Bex3,
Rps19, Glod5, Dyrk2, Maf, Kcna2, Ppp1r1a, Inmt, Abcc1, Wsb2, Creg1, Tacr1, Nt5e, Cbx6, Uqcc2, Tmed7, Rps17, Rpl12, Bach1, LOC682217, Fahd2a, Bola1, Psmc1, Son, Cdk19, Myadm,
Abcc4, Ibsp, Prodh2, Hrg, Ctsh, Bend5, Eci3, Zfp36l1, Ehd4, Uba2
